# MIIP

Organism: Homo sapiens
Source: Harmonizome dataset CM4AI KOLF21J CRISPRi Gene Perturbation Atlas
Set type: gene perturbation
Association: gene-gene perturbation associations by differential expression of gene A following perturbation of gene B
Measurement: gene expression by RNA-seq

migration and invasion inhibitory protein. This gene encodes a protein that interacts with the oncogene protein insulin-like growth factor binding protein 2 and may function as an inhibitor of cell migration and invasion. This protein also interacts with the cell division protein 20 and may be involved in regulating mitotic progression. This protein may function as a tumor suppressor by inhibiting the growth or certain cancers. [provided by RefSeq, Sep 2011] (NCBI Entrez Gene Database, 60672)

Increased expression (248):
YIPF7 COX7A1 NR5A1 KLK11 FOXD1 AZGP1 KRT222 P2RX7 C1orf146 GRXCR2 LOXL4 FCRL5 GPR149 LRRC56 TSPAN32 H2BK1 IL1A RNF227 SKOR2 ETNPPL DBH TM4SF19 PTPN7 RIMBP2 NF2
HORMAD1 CD5 INHBB MAP3K7CL ARHGEF5 SCGN MS4A4A TEX13B MYO1G PRSS41 PCDHB7 FOXR1 KCNJ9 PNMA5 CYP26A1 ACOT12 STEAP4 ADH4 PTGS2 CPLX3 CSNK2A3 MPP4 F2 OCSTAMP FSCN2
DMRTC1B SIGLEC9 ADH1A SLC23A3 TRIM77 FAM221B TNFRSF9 B3GALT5 GNAT3 ABCA6 FOLR1 OR56B2 C20orf202 SMPX MYL10 REP15 MS4A5 HNF1B GDF9 GPR83 LRRC71 HAL SPRR2G KRT80 LY6S
C1orf232 TMEM272 DIPK2B CFAP119 SMIM41 CCDC32 SEPTIN14 GBP2 MCHR1 PLEK2 PCK1 CCDC17 TMIE LRTM3 GGT5 SLFN14 ULBP3 P2RY6 PLVAP LOX TPBGL VIT MAGEB2 SBSN GSC
PIWIL3 OR2L2 KLRF2 GZMM ZNF575 NPIPB9 GAPDHS TEX101 XPNPEP2 FAM9C KCNS2 MUC17 GP1BB APOB COL17A1 P2RX2 SLCO2B1 IL9R ARL13A CRYBA1 SLC17A8 ANKRD53 LPAR5 GLOD5 CLEC9A
CGB7 MAB21L1 MYF6 TSLP CRYBB2 CST1 CLDN34 ZNF541 LCT CDHR5 GOLGA6A EDN2 CALHM1 TRADD AKR1B15 C16orf78 GLYATL3 PLGLB2 NUTM2F THTPA PLA2G5 SLC17A1 ANGPTL3 MMP13 IL37
CHRDL2 CFP ART1 MMRN1 NPR3 HRG CYP4B1 MAP1B DNAJB6 GFRAL FITM1 VTCN1 PLA2G12B PLGLB1 MMP7 DMRT1 POTEM SLCO1C1 LRRN4 WNT10B SPHK1 DRC10 DNAJA1 COG7 BNC1
PALLD PHYHIP RCN3 AZIN1 CACNG8 EIF4EBP3 UNC119B DDX46 VDAC2 GFPT1 YPEL3 RIMS3 ZBTB25 CAPN15 PUM3 TMEM217 EBF3 NOD2 WDHD1 INAFM2 MPG CYB5R3 ZNF70 GOLGA8H SPSB4
CACNA1B FAM219B ZNF282 GOLGA2 SAXO1 VPS9D1 UBE2J2 BAAT ACSM1 CYP2A13 MPZL2 PRR19 LCP2 KCTD7 SSR4 CDKN1B NISCH PAQR7 TSPAN18 GPX8 DNAJC10 EXOC6 ECD OPCML LOC728743
CKAP4 PBXIP1 LRATD1 MYO1B CCDC47 VPS51 BRCC3 ARHGAP22 ZNF33B KRT8 RNF175 POU5F1 BUD31 SYN2 GNA11 SS18 NADSYN1 CDC25A SMARCA5 ACTN4 CRYZ BEX3 VPS8

Decreased expression (139):
ADGRF5, CA1, KCNMB1, FSD2, FAM163A, IQCC, RASSF10, ADRB2, SOX7, PCDHA6, C11orf87, GFI1B, TRAM1L1, SHBG, MAGEB17, SNPH, RPH3A, HLA-DPA1, NCCRP1, SHE, PRRX1, APBB3, ENTPD2, MYLK3, SLC35F2,
RIN1, ODAD1, TAFA3, CFAP141, LRRC26, CRIPTO3, ZNF365, CAPN9, MYH7B, DUSP9, AMBP, ZNF81, PGLYRP1, LOC107986837, HLA-DOB, SDR16C5, CEL, TSPAN8, EPHA3, SIAE, SEMA4B, KYAT3, SAP18, FRAT1, ARMC5,
MMP26, KCNJ13, FBXO8, TM4SF18, SLC9A7, ZNF559, LYSET, MYRF, MAFF, ITGAV, DEMA1, SCAMP2, SCN2A, KANK4, TEKT3, GAS1, DNAJC4, CRIP2, HSF5, ABCB8, MED10, XKR7, RNF26, HDAC11, PLGRKT,
MCMDC2, ZC3H3, FBXO44, RMP64, PRKCI, TRIM8, KPNA5, CARD10, FAM3A, GSTM3, SCMH1, TASOR2, HIC2, GABRB2, SYCE3, SPN, NICN1, ANGPTL4, HEPHL1, CORO1A, EIF5A, ZNF717, BAG3, AARS1, BIRC6,
GORASP2, ZNF574, NT5C3B, FANK1, EID3, TMEM88, GABRA2, NCR3LG1, SLC7A1, DDX25, MTMR14, ARHGAP1, MXRA8, TOR2A, PPP2R5B, ZNF609, CABLES2, LPAR3, KDF1, CIB1, COA8, ZNRF2, SAT1, GTF3C4, EPC1,
CCDC3, GLCE, MAP1LC3A, ARK2N, ESYT3, B3GAT2, FOXP1, EIF2B1, RADX, SERTAD4, GP6, CPXM2, FREM2, CIPC
